Set: CPC020 VCAP 24H-norethindrone-10.0
Species: Homo sapiens
Database: Enrichr library LINCS L1000 Chem Pert
Set type: genes differentially expressed after treatment with a drug or compound
Resource: https://clue.io/

Up-regulated or higher (35):
HEXA, HCRTR2, IFNA2, ECEL1, UBE2J1, F11R, DYNLL1, IGLV2-23, CCDC144A, TRAPPC6A, PKIG, ARID5B, CCL18, NPRL3, ERG, CFH, CEBPD, PLS1, DNMT3L, SPP1, CCNA2, EDEM3, CLCN7, DPM2, ANP32A,
ADCYAP1, DAG1, ME2, CIB2, FN1, FERMT2, ALOX5AP, ATF7IP, GPR161, BABAM2

Down-regulated or lower (89):
ABHD2, ADAM5, ADCY1, ADGRA2, ADGRE3, ADI1, ADM, AKT1, ALAD, AMBRA1, AMD1, ANGPTL4, ANKHD1, ANXA3, APPBP2, APRT, ARAP3, ARF1, ARHGAP26, ARL1, ARMC8, ATP5MJ, BCL6, BTF3P11, C2CD2,
C6orf62, C7, CAPZB, CASP7, CCDC40, CD47, CDC14A, CDC42EP3, CDK1, CDKN2D, CES3, CHD9, CLK4, CNOT4, COA1, COBLL1, COPZ1, CPLANE1, CRK, DCAKD, DDX27, DUSP3, EED, EFCAB14, EIF4EBP1,
EXOSC4, FOLH1, FRAT2, FXYD7, GABRG2, GAS6, GAS7, GK, GPX7, GTPBP4, GUCY1A2, H2AC4, H2AC6, HAUS6, HGF, HLA-DRA, HNRNPL, HTR3A, IARS2, IKBKE, IL1B, IL27RA, INPP5B, LINC00652, MYL9,
NOLC1, NUP133, PAFAH1B3, RPL39L, SHB, SMNDC1, SPTAN1, STAT5B, TGFBR2, TIMM17B, TPD52L2, TRAPPC13, TSLIG2, XK
